CPC012 HT29 6H-BRD-K30993697-10.0
Homo sapiens, Enrichr library LINCS L1000 Chem Pert

Set type: genes differentially expressed after treatment with a drug or compound
Resource: https://clue.io/

Up-regulated or higher (33):
- TCP10L3 (t-complex 10 like 3 (pseudogene))
- DTNA (dystrobrevin alpha)
- ALG12 (ALG12 alpha-1,6-mannosyltransferase)
- KIAA0319 (KIAA0319)
- C6orf62 (chromosome 6 open reading frame 62)
- MELK (maternal embryonic leucine zipper kinase)
- CFLAR (CASP8 and FADD like apoptosis regulator)
- IPPK (inositol-pentakisphosphate 2-kinase)
- C5 (complement C5)
- HSPH1 (heat shock protein family H (Hsp110) member 1)
- ENDOU (endonuclease, poly(U) specific)
- INF2 (inverted formin 2)
- IGHM (immunoglobulin heavy constant mu)
- CFAP68 (cilia and flagella associated protein 68)
- NRG1 (neuregulin 1)
- ERG (ETS transcription factor ERG)
- TBX10 (T-box transcription factor 10)
- KLHL27 (kelch like family member 27)
- CCR9 (C-C motif chemokine receptor 9)
- ERGIC3 (ERGIC and golgi 3)
- ABI2 (abl interactor 2)
- GTPBP8 (GTP binding protein 8)
- SYNGR3 (synaptogyrin 3)
- PLA2G2E (phospholipase A2 group IIE)
- HAVCR1 (hepatitis A virus cellular receptor 1)
- ZNF10 (zinc finger protein 10)
- ING1 (inhibitor of growth family member 1)
- HDGFL3 (HDGF like 3)
- RFX1 (regulatory factor X1)
- PRPF18 (pre-mRNA processing factor 18)
- JMJD7 (jumonji domain containing 7)
- GUF1 (GTP binding elongation factor GUF1)
- FERMT2 (FERM domain containing kindlin 2)

Down-regulated or lower (16):
AURKA, CHST3, ARHGAP35, NPRL2, RREB1, BGN, LAMB4, DICER1, NUBP2, ABHD6, HPCAL4, CPNE6, BMP7, ANKRD2, ITSN1, LSM14A
